Set: Mammea-A
Species: Homo sapiens
Database: Enrichr library LINCS L1000 Chem Pert Consensus Sigs
Set type: genes differentially expressed after treatment with a drug or compound
Resource: https://maayanlab.cloud/sigcom-lincs/#/Download

Up-regulated or higher (248):
ABCB4, ABCC1, ABLIM3, ACTN2, ADH1A, ADH1C, ADIPOR2, ADORA2B, AGT, AKAP12, AKR1B10, AKR1C3, ANGPT2, AP2B1, APIP, APLP1, AREG, ARG1, ARMCX3, ASNS, ASS1, ATP10B, ATP1A2, AZGP1, BID,
BIRC2, C1R, C1S, C9, CA12, CA2, CALML3, CBS, CCL20, CD163, CD36, CD93, CDC42, CDH2, CDK6, CDKN1A, CDV3, CEACAM7, CEBPG, CEP170, CERS6, CFH, CFI, CKM, CLCA1,
CLCA4, COL14A1, COL2A1, COL6A2, COL9A3, COX6A2, COXFA4L2, CP, CRNN, CRP, CRYAB, CSRP3, CXCL12, CXCL2, CXCL3, CXCL8, CYP1A2, CYP2A6, CYP2C8, CYP2J2, DDIT3, DDIT4, DEFA5, DEFA6, DKK3,
DLC1, DLD, DMBT1, DNAJA3, DNAJB9, DNASE1L3, DSE, DUOX2, ECM1, EDN3, EEF1A2, EIF5A, ELN, ELOVL1, ENO3, EPHB2, F2RL1, FABP1, FABP5, FAM114A1, FBN2, FCGBP, FGFR3, FOSL1, FOXF1,
FRYL, G0S2, GAS7, GBE1, GDF15, GGH, GOLT1B, GPA33, GPX2, GYPC, HACD3, HAMP, HILPDA, HMBOX1, HMOX1, HNRNPL, HP, ID1, IER3, IFITM1, IFRD1, IGFBP5, IL1R1, IL6ST, INHBE,
ITGA10, JCHAIN, JMJD6, KDELR3, KLHL41, KRT20, KRT23, LAP3, LCN2, LEF1, LEPR, LGALS4, LIF, LMNB1, MAP1B, MB, MBOAT2, MFAP4, MGLL, MME, MMP3, MOCOS, MRC2, MSX1, MT1E,
MT1F, MT1M, MT3, MUC2, MUC5B, MYH10, MYL1, MYL2, MYO1B, MYOT, MYOZ1, MYOZ2, NAMPT, NDEL1, NFIL3, NMU, NOVA1, NPTX2, OLFM4, PCK2, PCOLCE, PCSK6, PDGFD, PDLIM5, PFKFB3,
PHLDA1, PI3, PIEZO2, PLA2G2A, PLAGL1, PLAT, POLD4, POLR2I, PPP1R3C, PPP2R5E, PSAT1, PTGIS, PTP4A3, PTX3, PXMP2, RAD23B, REG1A, REG1B, REG3A, RELN, RHOBTB3, RIPK2, SAA4, SDC2, SEC23A,
SERPINA3, SERPINA7, SERPINE1, SGCG, SH3BGR, SIAH2, SLC12A2, SLC30A5, SLC4A7, SLC67A1, SLC7A1, SLC7A11, SLCO1B3, SLN, SLURP1, SPINK4, SPRED2, SREK1, SRPX2, STC2, STK39, TAF15, TFF3, TFR2, TGFBI,
TGM2, TMEM45A, TNNC1, TNNI1, TNNI2, TNNT1, TRIB3, TRPA1, TSPAN7, TTN, UGT2B15, UGT2B28, UPP1, VEGFA, VWF, WDR41, WTAP, XPOT, ZBTB10, ZFHX4, ZFPM2, ZIC1, ZNF91

Down-regulated or lower (243):
COBL, CPM, ARHGEF3, SPIB, CLTA, NEK2, SLC25A5, TOB1, TCF7L2, PTGER4, RFC2, CD37, DMD, TLR7, CYP4B1, IMPA2, USP18, GGT1, SCO2, AURKA, KIF20A, KRT17, PGAM1, SFTPD, MYH11,
TUFT1, FAM111A, CLIC4, GNS, NEFH, TPSAB1, HOPX, S100A9, GLG1, CLU, SLC15A2, TMEM158, ANXA2, KCNN2, SHTN1, ASF1A, PEG10, KRT15, MAP3K5, CHGB, NUSAP1, ABHD11, PRDX1, PLA2G7, FEN1,
CHRDL1, CXCL9, CENPF, TM7SF2, HDHD3, LTA4H, SFTPC, UBR7, INPP5F, CKS2, DPP4, HLA-DQA1, IER2, AKAP7, RNASE2, TMPRSS3, ISG20L2, SFTPA2, GBP2, MAP7, NOSIP, ASTN2, CCL2, CTSH, LTF,
RFC5, CITED2, NTS, KIAA0930, DAPK1, TARP, TLR4, GGCT, BZW2, PSMD10, PBX1, IFIT1, VAMP1, CRELD2, LGR4, CDS1, SCG2, SLC18A2, GPNMB, NOP56, SCPEP1, GULP1, EPB41L4B, ABCA3, PRKCB,
FMO1, SLC34A2, CCR2, IGSF3, MAN2B1, TEX10, GPR18, BTG2, TSPAN12, TFEC, HOXC6, VPS28, GALNT6, ELANE, P2RY13, ALOX5AP, CTSV, CLC, ICA1, SCGB2A1, MYLIP, FOLR1, STXBP1, BRINP3, SCGB2A2,
NR2F1, LMO3, ANOS1, GPC1, TPSB2, SUV39H1, IFI44L, BHLHE41, MSMB, INAVA, CDK14, ASF1B, CHN1, DAB2, RNASE6, PPP1R13B, HERC5, HOXA10, ACLY, PCNA, CPA3, CANT1, TFAP2C, DIPK1A, PODXL,
CX3CR1, NR2F6, NPTN, CYP1B1, NPC2, CXADR, RAP2C, RBPMS, GRB7, LDOC1, NDUFS6, FLNA, GAS1, ZBED1, CEP55, CDC42EP4, PDCD6, MNDA, SFTPB, OAS1, MEIS1, ARHGAP17, S100A8, PDE8B, MCTP1,
TUBD1, AFP, BPHL, DHRS2, MEIS2, TCTA, FRAT2, DTL, CLDN10, COG7, CFAP20, KIF14, HAUS4, TRPM4, RAB3B, PRODH, HSPA1A, SLC2A3, HNMT, SCGB1D2, YWHAQ, COL10A1, SLC25A1, YPEL5, CELSR1,
ERMP1, OCEL1, SLC7A7, RNF19B, GRAMD1B, UBQLN2, DEGS1, MAF, KRT7, CDC42EP3, POSTN, GOLM1, SNX10, CEBPZ, MRPS16, DPYSL2, S100A10, BASP1, QRSL1, NVL, LITAF, HMGB2, TNFSF10, UVRAG, STAR,
SERPINI1, PARM1, KPNA2, TRIB2, CST7, PACSIN3, TENT5A, AMIGO2, PPFIBP2, CORO2A, DPYSL3, EAF2, CD9, ASPM, PAK1, AP2M1, PLEKHF2, CGA
